# CPC013 ASC 24H-s1130-10.0

Organism: Homo sapiens
Source: Enrichr library LINCS L1000 Chem Pert
Set type: genes differentially expressed after treatment with a drug or compound
Resource: https://clue.io/

Up-regulated or higher (71):
ABHD6, ADAMTS7, AKR1C3, AQP1, ARHGAP19, ARHGAP22, ARID5B, ATF1, ATP1B1, ATP2C1, ATP5F1D, ATP5MJ, ATP6V1E1, BNC2, CACNA1I, CALU, CARMIL1, CAT, CHMP6, CHRNA3, COX7C, CRELD2, CYCS, DICER1, DTNA,
DTNB, EXT1, FAIM, FOXC2, GAPDH, GPR22, H2BC8, HAVCR1, HEMK1, HMOX1, HNRNPH3, HSP90B1, HSPA13, HSPH1, HUNK, HUS1, IGHM, ITGA4, ITIH4, KAT8, KCNH4, KCNK7, KERA, KLHL21, KPNB1,
MCTP1, MELK, MSX1, NABP1, NOX4, NOX5, NPM1, NUDT21, OR7C1, PLCE1, PPP6R1, PRNP, PTK2B, PTPRJ, RPA2, SERPINA6, SH3BP5, SYTL2, UBQLN2, USP7, ZNF365

Down-regulated or lower (90):
DENR, FAM114A2, HBS1L, NRSN2, ZNF79, IKBKE, ZZEF1, DIAPH1, ABCE1, CHL1, CIB2, FTSJ1, PSMD2, ZNF787, PRKAR1B, ZNF83, BACE2, SORBS3, BFAR, RUVBL1, HRH3, EEF1D, ZNF783, PAK4, CREBBP,
MUC1, CPNE6, CDH2, MFSD1, AGPAT4, RACK1, ZNHIT3, NRTN, BABAM2, FUBP1, ATP5MG, ATP8A1, CS, CD8B, ZNF821, DMPK, C2, CPS1, HESX1, ZNF862, RANBP9, DENND4A, DAP, PRKAR1A, BLCAP,
GAD2, IKBKB, METRN, PYGL, BAHD1, ARHGAP25, ACOT7, BLOC1S1, ZSCAN16, DNAJC22, ELK1, CCHCR1, ERG, ACTL8, CALM3, GGA1, ATXN7L1, FAM53B, ADM, CREB1, ZNHIT2, PGAP4, ATMIN, APRT, GP2,
ADGRB3, COG7, CTNND1, SGF29, CEBPE, ZNHIT6, CCL5, PMPCA, RARB, H2BC8, ARTN, WIPI1, DAAM2, LYRM9, IFNA2
